CPC013 HEPG2 6H-wortmannin-10.0
Homo sapiens, Enrichr library LINCS L1000 Chem Pert

Set type: genes differentially expressed after treatment with a drug or compound
Resource: https://clue.io/

Up-regulated or higher (68):
AICDA, APOC4, GOLPH3L, PCM1, ATXN7L1, ELK1, DNAH3, MPC2, AMZ2, APEH, BPESC1, PTK2B, CYLD, ABHD5, ERLIN1, COL1A1, GPATCH8, ADH5, TP53, VCAM1, CSPG4, CCNA1, CTF1, FBXL6, ART1,
HNRNPH2, GNAI2, BIRC2, CIB2, IFNA21, SMNDC1, CDHR1, BAX, WIPI1, CPNE6, NOSIP, H2BC21, VWA7, ANGPT2, TWF2, ATF7IP, CASKIN2, APBA1, PGM1, DHRS12, GTF2H3, ATP2C1, ERG, P4HA2, PIK3R3,
CLN3, DERA, CD81, ANKRD12, FDFT1, DENR, AMT, BNIP3, BRCA2, BCL2, ZNF451, CCNA2, FOXP3, COMT, MAT2A, ARPC4, PKP3, DPM2

Down-regulated or lower (51):
- KERA (keratocan)
- ID4 (inhibitor of DNA binding 4)
- TXNRD1 (thioredoxin reductase 1)
- CXCR4 (C-X-C motif chemokine receptor 4)
- IGHM (immunoglobulin heavy constant mu)
- TCF12 (transcription factor 12)
- CD7 (CD7 molecule)
- AFF1 (ALF transcription elongation factor 1)
- HUNK (hormonally up-regulated Neu-associated kinase)
- GABRR2 (gamma-aminobutyric acid type A receptor subunit rho2)
- OR10J1 (olfactory receptor family 10 subfamily J member 1)
- NOP56 (NOP56 ribonucleoprotein)
- COX7C (cytochrome c oxidase subunit 7C)
- MPP3 (MAGUK p55 scaffold protein 3)
- CYP2E1 (cytochrome P450 family 2 subfamily E member 1)
- FRS3 (fibroblast growth factor receptor substrate 3)
- POLR2I (RNA polymerase II subunit I)
- CDC14A (cell division cycle 14A)
- COL4A3 (collagen type IV alpha 3 chain)
- TOX4 (TOX high mobility group box family member 4)
- CHAC1 (ChaC glutathione specific gamma-glutamylcyclotransferase 1)
- IPO7 (importin 7)
- NOX1 (NADPH oxidase 1)
- NR4A3 (nuclear receptor subfamily 4 group A member 3)
- ZNF821 (zinc finger protein 821)
- CALU (calumenin)
- CARTPT (CART prepropeptide)
- MARS1 (methionyl-tRNA synthetase 1)
- TG (thyroglobulin)
- ZNF83 (zinc finger protein 83)
- HNRNPA3 (heterogeneous nuclear ribonucleoprotein A3)
- PGAM1 (phosphoglycerate mutase 1)
- IL22RA1 (interleukin 22 receptor subunit alpha 1)
- CRTAP (cartilage associated protein)
- NOP14-AS1 (NOP14 antisense RNA 1)
- TMEM109 (transmembrane protein 109)
- INTS9 (integrator complex subunit 9)
- RFX5 (regulatory factor X5)
- SMYD3 (SET and MYND domain containing 3)
- NOX4 (NADPH oxidase 4)
- PCLAF (PCNA clamp associated factor)
- ATP2A3 (ATPase sarcoplasmic/endoplasmic reticulum Ca2+ transporting 3)
- FKBP14 (FKBP prolyl isomerase 14)
- ITGB5 (integrin subunit beta 5)
- DFFB (DNA fragmentation factor subunit beta)
- JUN (Jun proto-oncogene, AP-1 transcription factor subunit)
- CLSTN1 (calsyntenin 1)
- OGT (O-linked N-acetylglucosamine (GlcNAc) transferase)
- ZSCAN9 (zinc finger and SCAN domain containing 9)
- NCR1 (natural cytotoxicity triggering receptor 1)
- HUS1 (HUS1 checkpoint clamp component)
